Organism: Homo sapiens
Source: Harmonizome dataset Tahoe Therapeutics Tahoe 100M Perturbation Atlas
Set type: drug perturbation
Association: gene-drug perturbation associations by differential expression of gene following drug perturbation
Measurement: gene expression by RNA-seq

Increased expression (100):
MYH9, TRIO, SOD2, HSP90AB1, KCNMA1, NAV2, NAMPT, FNDC3B, PDE10A, ELL2, IGFN1, CADM1, ZNF292, GOLGA4, ENO1, SPAG9, HNRNPU, SPTBN1, ADM, MYOF, RB1CC1, TNIP1, HELZ, ABCA1, GBE1,
FHIP1A, EEF1A1, PRELID2, VEGFA, NAP1L1, PCBP2, ZMIZ1, NPM1, APLP2, MXI1, FMNL2, EEF2, ATP13A3, SEPTIN9, TPT1, HSP90AA1, MSN, ARRDC3, BIRC3, MMP12, HNRNPA2B1, PLIN2, CEP250, UGCG, FLOT1,
P4HA1, RBPJ, SPARC, DST, EPS8, COL6A3, EPB41L2, AMPD3, AKAP12, SDK1, NUCKS1, ESYT2, UBA6, EGLN1, USP9X, ERO1A, SNX9, OGA, TRPM7, HSP90B1, MYO1B, STC1, NGLY1, UBE2H, HNRNPA1,
KDM6A, WDFY1, JMJD1C, SPSB1, BCLAF1, NDRG1, FRMPD4, ARFGEF3, KTN1, RAI1, PSD3, MAP3K2, YEATS2, ASAP1, AGAP1, LRRFIP1, FLNB, CD109, MGAT5, CNNM2, ANXA5, BNIP3, FNIP1, ITGB1, YWHAG

Decreased expression (100):
BICC1 GAPDH VCL GLIS3 EXT1 HLA-B DCBLD2 EGR1 NABP1 MARCKS PHLDB2 PALLD TMSB10 SLC38A2 HMGA2 KYNU FTL LOC112694756 ZSWIM6 RIGI NHS EDIL3 NCOA7 IER3 VIM
IGFBP3 ACTG1 DCBLD1 HLA-A OSMR EIF1 ZBTB20 IFITM3 IFI16 PALM2AKAP2 ANKS1B EPAS1 IFI6 PTPRK THBS1 IFIT2 HDAC8 ANKRD28 GNAS BPTF FTH1 ZBTB38 GOPC EHBP1 INTS6
MBNL1 PMP22 SMYD3 LOX PHLDA1 PAPPA RPS19 ATP2B1 HLA-E GPC6 JAK2 NTN4 MT2A TUT7 TGFBI SMAD3 TAPBP ARL6IP1 VMP1 TRIM55 DIAPH2 CTSD PDLIM5 RASAL2 TRIM22
FAM20C RPS3 ITGA3 STXBP5 NR3C1 NRP1 MAP3K5 TUBB GNB1 MORF4L2 KLF12 IFIT3 MX2 RPL32 TBC1D8 TRIM38 GREM1 GLIPR1 N4BP2L2 WDR70 HERC4 TLE4 RPS14 TNNC1 NGF

Gene list: Ligustrazine_SNU-423
Ligustrazine perturbation in SNU-423 cell line (Tahoe Therapeutics)
